NR2F1 knockdown 96h PC3
Homo sapiens, Enrichr library L1000 Kinase and GPCR Perturbations

Set type: genes differentially expressed after knockdown, knockout, mutation or overexpression of the named gene
Resource: https://clue.io/

Up-regulated or higher (300):
AAGAB, ABHD11, ACSBG1, ADAM18, ADAMTS12, ADAMTS20, ADGB, ADGRV1, ADNP2, ADRA1B, ADRB1, AIRE, APAF1, ARHGAP28, ARL15, ATP8B3, ATPAF2, ATXN3L, AVPR1A, B3GAT3, BBS9, BCL7B, BEAN1, BPY2, BRAP,
BTNL2, CABP5, CAPN10, CAPN5, CATR1, CBFA2T2, CBL, CBLL1, CBX2, CCDC177, CCDC40, CCNK, CCT8L2, CD300A, CDKL5, CDKN2A-AS1, CDKN2D, CERNA1, CFAP43, CFAP46, CFAP74, CLTB, CMKLR2, CNKSR2, CNOT4,
CNTNAP3B, COPE, CRY2, CRYBA1, CUL3, CYSLTR1, DCAF1, DELEC1, DIAPH2-AS1, DNAI1, DNAI2, DNAI7, DNAJC28, DPEP2, DRD3, DUSP21, DUSP22, ELAC1, EPHB1, EPM2A, ERO1B, ESR2, EXOC1, F2RL2, F2RL3,
FAM120C, FAM135A, FAM204A, FAM215A, FBXO21, FBXO24, FBXO4, FBXW4P1, FCGR1A, FGF8, FNDC11, FSCN2, GAK, GALR2, GARNL3, GCC1, GJA9, GNAT2, GNRH1, GOLGA6A, GP6, GPATCH2L, GPC1, GPR157, GRIP1,
GTPBP10, H2AC18, H2AP, H2BC17, H3-4, H4C7, H4C8, HCN4, HLA-DOA, HLA-DRB4, HNRNPA2B1, HOXA2, HOXA6, HOXB8, HR44, IFNA1, IFNA2, IFNA5, IFNA8, IFT27, IFT74, IGKV1D-8, IL23A, IL3, IL4,
IL9R, IMPG1, JHY, KCNH6, KCNJ14, KCNK13, KCNK2, KCNK7, KIF25-AS1, KNL1, KRT33B, KRTAP1-3, LCOR, LINC00588, LOC100127886, LOC100130354, LOC100131298, LOC100287483, LOC100507164, LOC57399, LPAR4, LRP2BP, LRRC23, LRRC3, LRTM1,
MACO1, MAGEC3, MAP2K7, MAPK7, MAPKAPK5-AS1, MC3R, MIP, MORC1, MRPS18C, MTMR10, MTMR7, MTRF1, MTRF1L, MYO7B, MYRF, NDUFAF5, NEK1, NEUROG2, NOP14-AS1, NPVF, NR2C1, NR2C2, NSUN7, NUDT7, OR10H2,
OR2F1, P2RY6, PACC1, PAX3, PCDHB8, PCDHGA1, PDE10A, PDE12, PDE6B, PDE6C, PDPR, PHF14, PILRA, PKD1L1-AS1, PKD2L2, PKDREJ, PLA2G2F, PLEKHH3, PMS2P2, PMS2P4, POLR2A, POU4F3, POU6F2, PPBPP2, PPIAL4A,
PPIEL, PPP4R2, PRMT8, PRO2964, PRRG3, PSTPIP1, PTGDR2, PTTG2, QSER1, R3HCC1L, RAB40A, RAB9BP1, RAPSN, RARS2, RCAN3, RCVRN, RFC1, RFX3, RLBP1, RNF17, RNF32, RPA4, RPL14, RPLP2, RPS2P45,
RUBCN, SCN11A, SCN8A, SEMA3D, SLC35F5, SLC6A20, SMAD5-AS1, SMG7-AS1, SNTG2, SOS2, SOX14, SOX30, SP3P, SPATA1, SPATA31F2P, SPICE1, SPX, SRPK2, SSTR1, STRN4, STS, STUB1, SUGP1, SYCE1L, SYNGR4,
TAF9B, TAS2R3, TBC1D22B, TBCE, TBX1, TECTA, TEKT2, TEX12, TEX14, THAP9, TM9SF3, TMEM143, TNP2, TPK1, TRPC2, TRPC5, TRPM1, TSSK1B, TUBA1B, UBXN1, ULK4, USH2A, USP2, USP27X, VHL,
VPS28, VWA7, WNT3, WSCD2, XIAP, XPNPEP1, ZBTB6, ZBTB7A, ZCCHC4, ZFP2, ZNF250, ZNF254, ZNF407, ZNF440, ZNF471, ZNF518A, ZNF549, ZNF550, ZNF609, ZNF780B, ZNF79, ZNF80, ZNF81, ZNF839, ZPR1P1

Down-regulated or lower (300):
ACTG1, ADAM20, ADAM5, ADAMTSL2, ADRA1A, ADRA2B, AGMAT, AGPAT3, AKIRIN2-AS1, ALX3, AMN, AOC4P, APOL5, ARFRP1, ARMC6, ARMCX4, AURKA, AVPR2, B3GNT4, BARX2, BMP1, BMP8B, BOK, BRD7P3, BRF1,
BRS3, C10orf95, C11orf16, C13ORF41, C3orf36, CA5A, CACNA1C, CADPS, CCDC71, CCDC9, CCHCR1, CCKAR, CCL16, CDK2, CDX2, CEMP1, CEP85, CFAP410, CGREF1, CHRNE, CLCN1, CLEC4M, CNPY4, COX10, CPN2,
CREG1, CRHR1, CROCCP3, CRTC1, CRYBB2, CRYGB, CRYGD, CXCR3, CYP1A2, CYP2A13, DAGLA, DDO, DDX28, DENND6B, DHODH, DHX34, DIPK2B, DLGAP2, DSTYK, DUX1, EEF1B2, EFR3B, EPO, FAM110D, FCN2,
FGF23, FLT1, FMO6P, FOXJ2, FSHR, FUT7, GCDH, GDF2, GEMIN8, GIPR, GJD2, GLP2R, GNL3LP1, GOLGA8G, GPR12, GPR32, GPRIN2, GRIN2B, GRIP2, H2BC13, HACL2, HAP1, HAUS5, HGC6.3, HIF3A,
HMGXB3, HMX1, HOXC5, HOXD9, HRH2, HROB, HS3ST3B1, HTR1E, HTR6, HUNK, IBTK, IFRD2, IGSF9B, IHH, IKZF4, IL36R, IL5RA, INHBC, JAK3, JPH2, KALRN, KCNA2, KCNC2, KCNC4, KCNG1,
KCNK10, KDM8, KHK, L3MBTL1, LGALS13, LINC01711, LINC02249, LOC100130331, LOC100506571, LOC100507284, LOC145678, LOC80054, LPCAT3, MASP1, MEPE, MFN2, MGAT3, MIA2, MIER2, MINDY2, MKS1, MPL, MRM1, MTMR8, MTNR1A,
MUC7, MUC8, MYBBP1A, MYBPC3, MYL10, MYOG, NCR1, NDST2, NEU3, NEUROD6, NIN, NOS1, NOX5, NPFFR1, NPHP1, NRF1, NYX, ODAD2, OGFR, OR12D2, OR1F2P, OR2H2, OR2S2, OR7C1, PARP16,
PAX1, PCDH1, PCDHA3, PDCD11, PDGFB, PDX1, PHC3, PHF8, PHLDB1, PLA2G2E, PLAAT2, PLAC4, PLEKHA4, POFUT2, POLDIP3, POLG, POMGNT1, PPFIA2, PPP6R1, PRKCG, PRKG2, PRKN, PROZ, PRPF31, PRY,
PSMC1, PTAFR, PTCH2, PTGES2, PWAR5, QTMAN, RAB3IL1, RANBP3, RAX, RGS6, RHO, RNF2, ROM1, RPL13A, RPL22, RPL24, RPL26, RPL3, RPL34, RPL4, RPL7, RPS16, RPS2, RPS21, RPS7,
RPS9, RREB1, RRH, RRP1, RRP1B, RSL1D1, RUNX2, RXRB, SAA3P, SCAND2P, SERPINA10, SETD1A, SIRT3, SIRT5, SLC17A1, SLC19A1, SLC19A4P, SLC28A1, SLC35D1, SLC4A5, SLC5A12, SLC9A5, SMG5, SMPD1, SMR3A,
SNRPN, SORBS1, SPR, SPTBN4, STAT5B, SYCP1, SYPL1, SYT12, TACR1, TACR2, TAF6L, TAS2R4, TBKBP1, TBL1Y, TBX6, TCL6, TEX11, TEX261, TFAP4, TGM4, THAP11, THAP3, TJAP1, TLX1, TMCO1,
TNK1, TNPO2, TNR, TPPP, TPT1, TRGV5, TRMT61A, TRPC7, TSPY1, TTC38, TTPA, TUBA8, TYRO3, UNC5C, WDR83OS, WNT2B, WNT8B, XYLB, YIF1B, ZFP64, ZNF207, ZNF236, ZNF324B, ZNF639, ZSWIM1
